# ESR1 knockdown 96h PC3

Organism: Homo sapiens
Source: Enrichr library L1000 Kinase and GPCR Perturbations
Set type: genes differentially expressed after knockdown, knockout, mutation or overexpression of the named gene
Resource: https://clue.io/

Up-regulated or higher (300):
PCDHB12, VHL, PPP1R3A, KANK3, FGF16, SIAH1, DHRS7, POU6F1, OPN1SW, IGF1R, YY1, USP7, CRYBG2, PHEX, SGSM3, SLC5A2, SLC12A4, SSTR3, PCDH12, IL23A, HNF4A, ZXDB, ZSWIM1, KRIT1, OMP,
FSCN2, PPARA, LZTR1, FGF22, ITFG2, FAM114A2, PMCHL1, PITX3, MAPK11, ARHGEF38, ARMC7, KRT36, PPARD, MYO7B, NSDHL, KALRN, LOC284244, PHGDH, GPR3, RAVER2, LDHA, UPF3A, DKFZP434C153, TPT1P8, CHRNE,
SOCS1, TMEM74B, TBX1, SEMG1, COL8A1, ANKRD55, TTC22, ZNF573, OR7A17, MYLK3, SNAPC3, OR7A10, C3orf36, SLC39A9, PHF7, ID2B, H2AC4, H2BC13, LINC01711, PRPF18, RPS19, NPVF, FAM66D, MAST2, GRIK5,
NEU2, LOC100129648, LAMA1, HCN4, CSTA, COL4A4, TMEM143, VWA7, PRO2012, GPR45, KLHL18, TMEM63A, P2RY6, ZPR1P1, BBS9, NOSIP, MEF2A, KDELR3, MACO1, HPCAL4, RGSL1, PITPNA, PNPLA4, TCP10L, ST3GAL5,
REST, RORB, ENGASE, BAIAP2L2, SLC12A3, PRDM9, GNA15, KSR1, HSF2BP, GAGE1, DNM2, ZFP69B, GRIN1, PRKACG, MROH9, KRT19P2, FAM162A, HNF1A, OTUD7B, RAD52, PLCH2, MORF4L1, FAM106A, MAGEL2, PCDHB1,
GGTLC2, AVPR1A, PDLIM7, FUT2, PGK2, VPS53, MAP1A, GSK3A, INTS3, TMPRSS5, TSHZ2, ABO, RPA4, DGCR5, GPR32, PRPF6, CATSPERZ, MAGEB4, ZNF780B, EDC4, KRTAP1-3, POLG, SLC2A4, ANO2, ZFHX2,
TRIM15, TNFAIP6, CEP152, IL22, RPL37A, XYLB, CCT8L2, PMFBP1, LGALS14, CLTB, LOC729164, PELP1, TLE6, KDM5A, TPI1, GSTCD, OTOF, NKX2-5, CHRNB2, HSD17B7, PRRC2B, EIF4EBP2, GLP2R, MSH4, EPB41L5,
NHERF4, LOC100130354, NFKB2, TLX1, F2RL2, OR10H2, THRB, GRID2, ZBTB14, EYA3, FOXL2, JPH2, ZNF354A, BRAF, IL10, TRIP11, TNXB, MED8, TAOK2, FMO6P, MLN, YPEL1, TSPAN2, GON4L, CHRNA4,
EIF4E2, NENF, PRKCE, NEUROG3, LOC79999, ACKR5, WSCD2, UBFD1, PDIA2, FOXC2, SSTR1, RASAL2, ZNF79, DLGAP4, PFKFB4, SEC14L4, MYH13, MTMR10, B3GALT2, CDH20, COL4A3, NSUN7, KRTAP1-1, AFF2, HCRTR2,
HOXD12, TLL1, CACNA1G, RUSC2, CACNA1D, CD22, DOC2B, GGCX, RAD21L1, CNOT8, HAAO, CDK13, DKKL1, TRMT44, ZNF154, ZNF407, ARID5B, LCN1, SOX1, ALDOC, OXCT2, NXF2, OCM2, GIPR, CEP250,
FUT3, ULBP1, OPRD1, FOXA2, NCAPH2, IL5, OR1G1, KRTAP4-7, GDF11, CDH9, SCAND2P, YAP1, TAS2R9, H2BC11, BLCAP, FADS3, ZNF814, BMP6, NEUROD4, MED25, LGALS8, GAPDH, HNF1B, NOP14-AS1, MAP2K7,
PKP3, TAS2R7, PAPOLB, GALK2, APOBEC1, PDX1, PKDREJ, HESX1, RPS6KA6, MBOAT7, GCNT4, POLRMT, ZNF280B, FSTL4, ZNF197, ZNF816, RBP3, AKAP3, N4BP1, RSL24D1, CTF1, PHF20L1, IL36R, LAD1, TRIM29

Down-regulated or lower (300):
AAK1, ABCD2, ABCD4, ACACA, ACTG1, ADAM20, ADAM5, ADCY10, ADRA1A, ADRB1, ADRB3, AFF3, AGK, AKAP1, AKAP5, ANKMY1, ARL4D, ASF1B, ASMT, ATP2B3, ATP5MC2, ATRN, ATXN3L, BCL2L10, BIN2,
BLTP3B, BMP15, BMPR1B, C11orf16, C3orf18, CABP2, CAPN10, CAPN11, CASD1, CASS4, CCDC25, CCDC70, CCDC82, CDC14A, CDKL2, CDY1, CEP55, CHAF1A, CHRNA10, CHRNB4, CLTA, CNGB3, CNTN5, COL19A1, COX10,
CPAP, CPLANE1, CPLX2, CRADD, CREB5, CRHR2, CROCC, CSTF2T, CTAGE1, CTSW, CWF19L1, CXCR3, DCTD, DDO, DDX54, DELEC1, DEPP1, DNAJB12, DTYMK, DUS1L, ECE2, EDDM3A, EEF2KMT, EFHC1, ELK4,
ENOPH1, EPOR, ERAP1, EXOSC1, EXT1, F2RL3, FAM149B1, FAM86C1P, FANCG, FASLG, FKTN, FOXD3, FRMD4B, FUT7, GABRG3, GDNF, GEMIN7, GFI1B, GJD2, GLE1, GLRA2, GNAO1, GNPDA1, GP2, GP5,
GPR52, GSTZ1, HCRTR1, HEXA-AS1, HLA-DRB4, HNRNPA2B1, HOXA3, HOXB3, HOXC6, HP1BP3, HROB, HS2ST1, HS3ST3B1, HSD17B10, HTR6, HUWE1, IFNA5, IFNA6, IKZF3, IL36G, INVS, IRAK4, KIF1C, KIR2DS2, KIR3DL1,
KIR3DX1, KLHL20, KLK14, KRT9, LILRP2, LINC00474, LMX1B, LOC100130331, LOC100131298, LOC100131510, LOC145678, LOC257152, LOC51145, LPAL2, LTC4S, MACROH2A2, MADCAM1, MAGEC3, MAN1A2, MAPKAPK5-AS1, MAPRE3, MC3R, MCC, METTL2B, MRPS16,
MRPS27, MSH6, MT2A, MTFR1, MTMR12, MTMR7, MTMR8, MTOR, MUSK, NAA35, NAGLU, NBEA, NCR1, NFX1, NIN, NKAIN1, NOL10, NOL6, NPHP1, NPY2R, NRF1, NRG2, NTN1, NUP188, NUP54,
OPRM1, OR10C1, OR2B2, OR2B6, OR2H1, OR2H2, OR7E24, OSGIN2, PACC1, PAQR4, PBRM1, PCDHA3, PCIF1, PCNX2, PDCD2, PDCD6IP, PDE11A, PHF2, PHOX2B, PIGO, PIN1, PKMYT1, PLEK, PLS1, PLXDC1,
POLR3F, POU3F1, PPIAL4A, PPP1R2C, PPP3CB, PREX2, PRKG2, PRY, PSMD5, PSMD9, PTGDR, PTPN14, PTPN9, PURG, PUS1, PVT1, QTGAL, RAD51C, RAE1, RAMP2, RBM12B-AS1, RBMY2FP, RCL1, REXO4, RFC5,
RGR, RHO, RIN3, RPL13A, RPL19, RPL27, RPL6, RPS12, RPS13, RPS16, RPS18, RPS20, RPS3, RPS3A, RRP1B, RSU1, RUNX2, RXRG, RXYLT1, S1PR5, SACM1L, SC5D, SCLY, SCN5A, SEMA4G,
SHBG, SIRPB1, SIRT6, SLC26A10P, SLC29A2, SLC30A4, SLC5A7, SLC66A1, SLC9A7, SLC9A8, SMC1A, SNX29, SOX14, SPTLC1, SYN3, TAF1B, TCP10L3, TDRD3, TEX28, TIMELESS, TIMM9, TMC6, TMEM109, TMEM14B, TMEM50A,
TMSB10, TNP2, TRD, TRGV5, TRIM46, TRPM6, TSNAXIP1, TTTY2, TUBA8, UCP1, ULK4, UNC93A, USP22, UTS2, VENTXP1, VPS26C, WDR70, WNT1, WRNIP1, XPA, YTHDF3, ZNF175, ZNF280A, ZNF442, ZNF771
